CPC005 A375 24H-fluphenazine dihydrochloride-10.0
Homo sapiens, Enrichr library LINCS L1000 Chem Pert

Set type: genes differentially expressed after treatment with a drug or compound
Resource: https://clue.io/

Up-regulated or higher (44):
NAXD, NOTCH1, CEP68, ENSA, ACBD3, APOE, CCL17, HUS1, NOLC1, CDC20, DLGAP1, IFRD1, PTMA, TDRD3, CDS2, CLU, GMDS, CA12, IQSEC3, BATF, NR3C1, KAT8, CYP2E1, HERC5, CBFA2T2,
FSD1, EDA, CACYBP, CHRDL1, EP400, PLP1, TENT4A, ARHGAP28, DUSP22, CLPX, KANSL1L, DSG2, GHR, CR2, SMC1A, MEAK7, MIA2, DLGAP4, COMMD4

Down-regulated or lower (16):
- ABHD5 (abhydrolase domain containing 5, lysophosphatidic acid acyltransferase)
- ADRB3 (adrenoceptor beta 3)
- ARHGAP25 (Rho GTPase activating protein 25)
- ATG9A (autophagy related 9A)
- ATP6V1D (ATPase H+ transporting V1 subunit D)
- ATXN7L1 (ataxin 7 like 1)
- C11orf71 (chromosome 11 open reading frame 71)
- CASP2 (caspase 2)
- CDC6 (cell division cycle 6)
- CEP104 (centrosomal protein 104)
- DHRS2 (dehydrogenase/reductase 2)
- GP9 (glycoprotein IX platelet)
- REX1BD (required for excision 1-B domain containing)
- TOP2A (DNA topoisomerase II alpha)
- ZPBP (zona pellucida binding protein)
- ZSCAN12 (zinc finger and SCAN domain containing 12)
